MAPK8 knockdown 96h A549
Homo sapiens, Enrichr library L1000 Kinase and GPCR Perturbations

Set type: genes differentially expressed after knockdown, knockout, mutation or overexpression of the named gene
Resource: https://clue.io/

Up-regulated or higher (300):
ABCA11P, ABCD1, ABHD6, ACADVL, ACKR5, ADAM10, ADAM22, ADAM7, ADORA1, ADRA1A, AFDN-DT, ALOX15, ANKRD40CL, ANKRD53, ANKS1B, AP4E1, ARMC9, ARNT, ARSD, ASB4, ASIP, ASMT, ATP2B3, ATXN7L1, BCO1,
BEND5, BET1L, BICDL1, BLZF1, BORCS8, BTC, C13ORF41, C3orf36, CACNA1C, CARD14, CASD1, CCAR2, CCDC40, CCDC82, CDH20, CDKN1A, CDYL, CEP162, CEP290, CEP41, CHRNA4, CHRNB4, CMKLR2, CNKSR1, CNOT4,
CNTN5, COA7, COX10, CPLANE1, CPLANE2, CRISP1, CYP2U1, DBF4B, DECR1, DHRS12, DIAPH2-AS1, DLGAP1, DLX4, DNAJC13, DPP6, DRC11, DUS4L, DYNC2I1, DYRK1B, EDDM3A, EDDM3B, EFR3B, EIF3J, EVI5, EXOC7,
EXTL1, F2RL3, FAM204A, FBXW10B, FETUB, FN3K, FOXB1, FOXD3, FSCN2, FSHB, FZD3, GAB1, GALK2, GAN, GAS8-AS1, GCM2, GNAT1, GOLGA8G, GOSR2, GPALPP1, GPLD1, GPR12, GPR173, GPR25, GPR32,
GPR37L1, GPR39, GPR50, GPR68, GPR88, GPX5, GRIK2, GRIK4, GRM8, GSC2, GSTM4, GTF3C2, GTPBP10, HAND2, HCG4B, HCN2, HERC2P3, HIC1, HLA-DRB4, HNF4A, HNF4G, HNRNPA3P1, HS3ST3B1, HS6ST1, HTR6,
HYAL4, IFNA1, IFNA2, IFNW1, IFT54, IGH, IGLV6-57, IL12B, IL17A, IL3, IQCK, KCNC2, KCNQ4, KCTD17, KDM5B, KIRREL1, KLF17P1, KMT2D, KNL1, KRTAP5-9, L3MBTL1, LCMT2, LGALS13, LILRP2, LINC00652,
LINC01558, LOC100287483, LOC100287590, LOC100507164, LOC100508797, LRRC1, LRRK1, MAFK, MAGEB4, MAGEC3, MAPK4, MAPK8IP1, MAU2, MED12, MED9, MFAP3L, MGAT5, MIF, MINDY2, MIP, MIR622, MLLT1, MMRN2, MSH3, MSI1,
MSL2, MTERF4, MTNAP1, MYH15, MYL10, MYO5A, MYO7B, NEU2, NEUROG3, NPY2R, NR2F6, NTN3, NUP160, OCLM, ONECUT1, OPN1SW, OR2J3, OR3A2, OR7A10, OR7E19P, OSBPL7, P2RX2, P2RX3, P2RY6, PATJ,
PCDH11X, PCDHGA11, PDCD6, PDE3A, PDE6A, PDX1, PDZD7, PHKG2, PIK3C2G, PLA2R1, PLAAT2, PLEKHA6, PMS2P4, POU3F1, POU3F4, PPARA, PPIEL, PPIP5K1, PPP2R2B, PRDM9, PRKD1, PTPRU, PURG, RAB40A, RAB9BP1,
RADX, RALGAPB, RALYL, RARS2, RBMY2FP, RFXAP, RGS11, RGS6, RHO, RIC3, RIMS1, RNF8, RPL30, RPS13, RREB1, RRN3P1, RUNX2, RXRB, S1PR2, SAA3P, SCAND2P, SCIN, SCN10A, SIGLEC8, SIX5,
SLC24A1, SLC26A3, SLC39A9, SLC4A5, SLC6A9, SLC9A3, SLTM, SMIM8, SNHG20, SNX13, SP3P, SPAG11B, SPICE1, SPR, SYF2, TAAR5, TACR1, TACR3, TAS2R9, TEDAR, TEX13A, THNSL1, TIMM44, TNNI3K, TRIM3,
TRIM62, TRMU, TRPC7, TRPM3, UGT2B15, VPS50, WASL, WDR55, WIZ, WSCD2, ZBTB14, ZBTB3, ZBTB40, ZMYM6, ZNF132, ZNF174, ZNF197, ZNF205-AS1, ZNF446, ZNF518A, ZNF696, ZNF770, ZSCAN2, ZXDB, ZZEF1

Down-regulated or lower (300):
RFC5 PLAC4 NUP214 FAM106A MUC3A RAPGEF2 FANCA CCT8 RTEL1 AOC2 LIMK1 VPS4A EIF5A2 KIF25 ESS2 MADD FGF16 IL1RAPL2 TBX6 DNA2 IQSEC2 NOCT RANGAP1 BTG4 RASGRF1
NUP188 TMEM238L PRKACG PAPPA2 TIMELESS NOS2 USP5 PSME1 CCHCR1 ZFR2 ZC3H7B RRP1 BOK SLC25A30 ORC2 ADNP2 YIF1B VCPIP1 OR1F2P RIPOR1 ERCC6L SPG7 CFAP74 DGCR5 CRYBG2
TUBA8 ERP44 NUDT7 CCT5 H2AC13 ZNF8 POLG2 NAA80 RAB11FIP5 LRTM1 HOXC5 AKAP4 THAP7 PCDHA5 ERCC4 SH3GL1 LRAT RGSL1 TCP11 GJA1 UBQLN3 RPS27 DNAJA4 CASP2 GUK1
GCGR ZNF821 MMP25 RNF121 CCDC57 KCNJ14 LYZL6 RDH8 BRD8 RFX2 CUZD1 DOC2A MBD3 MIIP CCT8L2 INTS11 GAL3ST1 CXCR1 PPP3R1 DUS2 LAS1L ESRRB HAP1 HLA-B ADM2
HAUS5 ADAM19 TRMT61A SBNO1 ZNRF4 EGLN2 OAZ3 SLC6A5 MCPH1 FAM66D PLIN1 ACRV1 POLD1 IRS4 MYDGF CREB3L1 EXOG KREMEN2 C14ORF56 DSCR4 ZNF280A ASB7 CRYGC AGFG2 MBOAT7
MAP2K2 ADAM2 MED27 CYP3A4 DNPEP SLC7A5 INPP5E SHBG PYGL TXNRD2 DCAF15 ZNF335 MYL4 CHST10 CELA3A AURKC PIDD1 DTNB ACTG1 TFIP11 OGFOD2 ZNF324B SGTA COLGALT2 ACTL7B
MAN1B1 LOC100507284 PSMD1 NCAPG GSK3A CRCP MAP4K2 DNAH2 XRCC6 EDC4 GPN3 SAR1A STK11 ADAMTSL4 PSMD11 SIGLEC7 PRM1 KRT81 CCIN BRF1 GABRA1 RIN3 VPS33B LSM14B MTA2
THAP3 HPCAL4 PKD2L1 CYP2A7P1 HUNK RHBDD3 KIR3DX1 GNB1L KRT38 PHF10 SLC5A5 KIFC1 GSTM5 BMP2K BIRC5 IARS2 PGK2 GPR3 C1orf35 DKFZP434A062 LILRA5 ZCWPW1 PRAMEF12 SPAG5 HFE
PPP1R2C PGRMC1 SUZ12 CDC25C OPRL1 XAB2 PISD NEURL1 WDR62 PHLDB1 KLF15 RAD51 GAPDH MXD3 HTR4 CYP3A43 TADA3 CHMP1A DOK2 KLHL22 PES1 UBTD1 EWSR1 ZNF212 DNM1
CDK13 TTLL12 TRIAP1 BACH1 CA5A MYBPC3 BUB1 DDX56 CEP250 PHF7 MEPE IBA57 TLX1 PKMYT1 SMARCB1 MAP7D3 VWA7 CDKL2 GTF3C4 KDM4D PIK3CG LOXL3 APOE SLC9A5 GDNF
TRAF2 POLR2C PTEN LOC79999 KIF25-AS1 SIGLEC5 RFWD3 OR7C2 NKRF CD101 ANKRD49 SNAPC4 CGGBP1 MAPK8 NCBP1 RYK LRP5L TBX10 ACTR1A PTPA PRAMEF11 MADCAM1 BRME1 HSD17B3 NIN
OR12D2 WDR76 THOC5 HOXC11 LY6G6E NR6A1 ST20 TADA2A SPECC1L KRT83 SLC30A3 POMT2 NUP93 PFN1 UTP6 CNOT9 TNXB TBXT TNP1 RNGTT DMTN KIF20B TROAP GIT2 CLCNKB
